AP2A1
Homo sapiens, Harmonizome dataset CM4AI KOLF21J CRISPRi Gene Perturbation Atlas

adaptor-related protein complex 2, alpha 1 subunit. This gene encodes the alpha 1 adaptin subunit of the adaptor protein 2 (AP-2) complex found in clathrin coated vesicles. The AP-2 complex is a heterotetramer consisting of two large adaptins (alpha or beta), a medium adaptin (mu), and a small adaptin (sigma). The complex is part of the protein coat on the cytoplasmic face of coated vesicles which links clathrin to receptors in vesicles. Alternative splicing of this gene results in two transcript variants encoding two different isoforms. A third transcript variant has been described, but its full length nature has not been determined. [provided by RefSeq, Jul 2008] (NCBI Entrez Gene Database, 160)

Set type: gene perturbation
Association: gene-gene perturbation associations by differential expression of gene A following perturbation of gene B
Measurement: gene expression by RNA-seq

Increased expression (208):
ALAS2, SPRR2F, PRM1, PTPN22, PCDHA1, PROC, IL17B, TNFAIP6, UPK3B, NPIPB9, OR2AT4, TRPM2, HBG2, RPA4, GCNT3, MUC20, TUT4, CFAP65, PCDHGB6, FGF4, CABCOCO1, TNFSF15, SLC25A41, GJA9, ATG2B,
GSTM5, RIMBP2, OR2B6, GPR75, DNASE1L3, OR52A5, TMEM212, SLC5A1, RAB13, CST9L, LRRC56, UCP1, AVP, OC90, DPPA2, RLN3, SOWAHB, CRH, CD68, KCNE4, SLC28A2, TDRD6, PTGFR, GFI1, OR12D2,
LRG1, SIGLEC7, ARHGAP33, PAX5, MPL, KLHL35, C1QTNF9B, TMPRSS7, TNFSF8, CSAG1, TUBA4B, STARD8, VCX3A, C1QTNF1, TAF9B, DNAAF1, SERTM2, CFAP107, GSTT4, H2BW1, PLAAT4, TCIM, ERVW-1, SPI1, C1QTNF9,
PRRT4, GNAI3, NKX2-4, IZUMO4, RS1, SLC22A11, SYCP2, P2RY8, PCLO, MAP1LC3C, C1orf87, MSX2, SP140, CALCA, GOLGA6L2, C3orf80, FPGS, ERVFRD-1, PTGDR2, CIMIP4, NDUFA12, EDN1, DNAH12, EHF, FATE1,
ARR3, GCOM1, HGH1, PRAMEF12, RGS13, GOLGA8O, IGFBP1, COL11A2, CMTM5, KRT12, WFIKKN2, CHST5, GP1BB, LRRC46, MYF5, JAK1, AKNAD1, INCA1, SH2D1A, NUP62, MOBP, REG1A, PLA2G2C, CASQ2, MB,
NR5A1, HSFX1, MRPL15, TCP11X2, CLEC4D, SARM1, SGPL1, PCDHGA3, ATRNL1, ISL1, PCDH17, TRIML1, GOLGA6D, CROCC2, HHIPL2, GALP, TMEM52B, KCNH8, MS4A10, CD80, LPA, ATP6V0D2, PSMA8, SDSL, ZC2HC1B,
HEPACAM, RAMP1, ADGRF4, PRDM12, CALML6, HES5, ACKR2, TXK, PLGLB2, NUTM2A, SPACA5, CRYGN, MRPL30, ANXA5, PACC1, TSPAN13, ETV7, HPCA, CYP2J2, UPK3A, CMTM1, CHORDC1, SCAND1, CCDC92, COL6A3,
IRS1, DEGS1, NDUFB5, RASGEF1C, UNC45A, FKBP2, PPP1R14B, MAP3K14, RAB40B, ADAM19, ST8SIA6, EEF1AKMT2, TCEAL2, MAIP1, WBP4, DDR1, EFCAB13, CLINT1, NIP7, UTP23, BABAM1, TBC1D32, NUP35, CREB3L1, WNT9A,
FLOT1, CBX5, SLC33A1, FAM162B, PLP2, CYREN, PLEKHJ1, MTOR

Decreased expression (93):
- C1orf116 (chromosome 1 open reading frame 116)
- ANKRD53 (ankyrin repeat domain 53)
- RASSF10 (Ras association domain family member 10)
- BMP1 (bone morphogenetic protein 1)
- TMEM236 (transmembrane protein 236)
- CENPT (centromere protein T)
- PRKX (protein kinase cAMP-dependent X-linked catalytic subunit)
- GALC (galactosylceramidase)
- C1orf167 (chromosome 1 open reading frame 167)
- RSPH14 (radial spoke head 14 homolog)
- LENG9 (leukocyte receptor cluster member 9)
- COL5A3 (collagen type V alpha 3 chain)
- FAM133A (family with sequence similarity 133 member A)
- IL2RB (interleukin 2 receptor subunit beta)
- CDK19 (cyclin dependent kinase 19)
- NCCRP1 (NCCRP1, F-box associated domain containing)
- USF1 (upstream transcription factor 1)
- IL5RA (interleukin 5 receptor subunit alpha)
- ZNF808 (zinc finger protein 808)
- SHC2 (SHC adaptor protein 2)
- SEZ6 (seizure related 6 homolog)
- C6orf58 (chromosome 6 open reading frame 58)
- FCGRT (Fc gamma receptor and transporter)
- IL4I1 (interleukin 4 induced 1)
- OR2A5 (olfactory receptor family 2 subfamily A member 5)
- COL10A1 (collagen type X alpha 1 chain)
- ZMYND15 (zinc finger MYND-type containing 15)
- CNGA4 (cyclic nucleotide gated channel subunit alpha 4)
- IGFBP3 (insulin like growth factor binding protein 3)
- RASGRP3 (RAS guanyl releasing protein 3)
- THBD (thrombomodulin)
- PTH2R (parathyroid hormone 2 receptor)
- DRC5 (dynein regulatory complex subunit 5)
- TRAPPC14 (trafficking protein particle complex subunit 14)
- H4C5 (H4 clustered histone 5)
- CD200R1 (CD200 receptor 1)
- ANKRD42-DT (ANKRD42 divergent transcript)
- ADAP1 (ArfGAP with dual PH domains 1)
- GDI2 (GDP dissociation inhibitor 2)
- FKBP10 (FKBP prolyl isomerase 10)
- LMOD3 (leiomodin 3)
- CDH18 (cadherin 18)
- SLC52A1 (solute carrier family 52 member 1)
- OR56A3 (olfactory receptor family 56 subfamily A member 3)
- POU2F3 (POU class 2 homeobox 3)
- KLHL1 (kelch like family member 1)
- UPK1B (uroplakin 1B)
- CARMIL2 (capping protein regulator and myosin 1 linker 2)
- ZNF786 (zinc finger protein 786)
- MTARC1 (mitochondrial amidoxime reducing component 1)
- ADPRH (ADP-ribosylarginine hydrolase)
- ZNF497 (zinc finger protein 497)
- SAXO4 (stabilizer of axonemal microtubules 4)
- LRRC19 (leucine rich repeat containing 19)
- SOX7 (SRY-box transcription factor 7)
- IL17C (interleukin 17C)
- SLC5A10 (solute carrier family 5 member 10)
- C5orf22 (chromosome 5 open reading frame 22)
- PIEZO2 (piezo type mechanosensitive ion channel component 2)
- PPDPF (pancreatic progenitor cell differentiation and proliferation factor)
- DKC1 (dyskerin pseudouridine synthase 1)
- STARD10 (StAR related lipid transfer domain containing 10)
- CSNK2A1 (casein kinase 2 alpha 1)
- HDIP1 (HDAC and MIER1 interacting protein 1)
- RBM46 (RNA binding motif protein 46)
- ZNF625 (zinc finger protein 625)
- OPLAH (5-oxoprolinase, ATP-hydrolysing)
- CABYR (calcium binding tyrosine phosphorylation regulated)
- ANKMY2 (ankyrin repeat and MYND domain containing 2)
- TGFBR2 (transforming growth factor beta receptor 2)
- NEFL (neurofilament light chain)
- TRPC6 (transient receptor potential cation channel subfamily C member 6)
- TYW3 (tRNA-yW synthesizing protein 3 homolog)
- BEAN1 (brain expressed associated with NEDD4 1)
- USP54 (ubiquitin specific peptidase 54)
- MXRA8 (matrix remodeling associated 8)
- IDS (iduronate 2-sulfatase)
- KNOP1 (lysine rich nucleolar protein 1)
- TTC38 (tetratricopeptide repeat domain 38)
- PRSS12 (serine protease 12)
- DYNLT2B (dynein light chain Tctex-type 2B)
- MICALL1 (MICAL like 1)
- ABCF1 (ATP binding cassette subfamily F member 1)
- GLMN (glomulin)
- CYP46A1 (cytochrome P450 family 46 subfamily A member 1)
- SYN1 (synapsin I)
- ETFDH (electron transfer flavoprotein dehydrogenase)
- MAP4K5 (mitogen-activated protein kinase kinase kinase kinase 5)
- NSD2 (nuclear receptor binding SET domain protein 2)
- NEIL3 (nei like DNA glycosylase 3)
- CDH26 (cadherin 26)
- ADGRG3 (adhesion G protein-coupled receptor G3)
- HIPK3 (homeodomain interacting protein kinase 3)
